RELB
Homo sapiens, ChEA3 benchmark signatures

Content: genes that change after knockdown of a transcription factor in a lymphoblastoid line

Genes (600):
FAM81A, DACT1, NCALD, CCL22, NRDE2, C1orf216, TMEM237, FAM241A, TCTN3, SLC39A14, NDUFAF4, B4GALT5, FAS, TFCP2, NINJ1, CABLES1, PLA2G4C, DOP1A, LAMP5, DDR2, NUFIP2, YPEL2, FTH1P3, A2M, TSTD1,
JMJD8, UVRAG, MGST1, ISG20, ANKLE2, FOXA3, TATDN1, CHMP5, COPS2, CISD2, AVPI1, SLC12A8, LTA, CYTH4, DNAJC25, TLE4, RGS16, RNF41, TRNP1, AUTS2, YPEL5, SELL, HEPH, SIRPA, ICAM2,
CHEK1, BEX2, ACD, TIAM2, RARRES2, CYB5R2, IFRD1, LRRK2, DOK3, WNT10A, ADGRE1, GADD45A, CCR10, NETO1, PWP2, IFT122, DDIT4L, DNPEP, DSG2, EPHX2, HEXA, PCMT1, KLHL5, GGTLC1, TYW3,
EEF2K, UBE4A, PLAUR, LINC00636, WIPI1, PMAIP1, BRIX1, GADD45B, TGM5, CCNE1, RELB, SH3PXD2A, NDRG1, FSTL3, CAMK1, PITPNA, IFI16, DSN1, DOK4, METTL25B, ACOT9, IL4I1, ABCF1, GPRC5C, EPN1,
UEVLD, TNS3, GCDH, BAG5, TXNDC9, RAB38, NINJ2, KATNIP, RAB9A, SLC30A5, KCNN4, FN3KRP, IL12A, CHMP1B, LMTK3, PRKCI, TIGD2, LINC00452, PFKFB3, PRKCQ, YY1, NSG2, SMIM14, SHISA5, C1GALT1,
TNFRSF1B, SLC17A3, PTPN7, DDT, ATP6AP2, ZBTB11, RARA, RAB11FIP2, KLF2, DBNDD1, PRMT3, SENP2, ANG, MOAP1, RAD1, TSPAN33, TGFBI, TMEM117, HBEGF, TMEM108, CCDC93, CDC7, SLC9A9, SERPINE2, PNRC2,
NLRP2, CCL17, TRAPPC10, NEK2, CDKN1A, RLF, KRT3, ANKRD37, BAZ1A, RCAN1, DUSP12, ZYG11B, HSPB1, CA4, PEX11A, SLC35A4, WHAMM, SIK1, TMEM170B, CCDC86, LIG3, RCN2, ARHGAP23, MAL, PTP4A3,
RNGTT, ANGPTL6, TMCC3, DDX54, RIMS3, SRSF3, ITPKA, TCF4, NPL, TUBB2B, NSUN6, NEK6, RCSD1, LRIG1, ALDOC, SLC24A1, SNORD15B, TFG, LINC01720, PA2G4, IL40, ALPK2, CPXM1, CCDC28A, RAD51B,
ZNF329, NCK2, URM1, LOXL3, VAT1, CNIH1, RAB43, DENND6A, SLC44A4, SCYL3, EML3, HVCN1, SNORD13, IFT81, ZMAT3, ST8SIA5, AEN, RHBDD3, VPS37B, PTGR1, INSM1, CHLSN, FHIP1B, ELP5, FGFR4,
GTF2H3, FGF11, TMEM120A, GNG11, MEX3C, CYBRD1, TUBB6, KDM5B, PRRT3, HELLS, ERRFI1, CATSPER2, CLCF1, ANXA6, WDR4, RGS2, IFNA21, IFNA2, NSMCE4A, LAMTOR5, NOLC1, P3H2, C2orf69, OTUD6B, TBC1D10C,
PNKD, PACSIN2, ENPP2, CPNE3, LRRC26, CSK, RASGRP3, TMOD1, UBE2E2, CD300A, IL27RA, CA2, RTL8C, CYP27A1, POU2AF1, VCAM1, PPFIA1, NUB1, FZD3, PDE4A, RCE1, MORC2-AS1, SNF8, HEY1, PLEKHF1,
ZNF585A, GAR1, MOK, SERPINB10, ASXL2, TUBD1, SLC16A9, LPP, SEPSECS, SP2, EPOP, FOXO1, SLC2A1, TBC1D22A, EIF4ENIF1, CASP7, ITGB2, CCND1, TMEM230, CHAMP1, IL21R, MOXD1, ZNF684, DNAH1, NAV2,
AQP9, BCL2L15, TCTA, UBXN1, NQO1, ZNF280C, HLA-DOB, TTC3, GPR15LG, ITM2C, TMEM119, TFDP2, CORO2A, WEE1, SEC11A, TNFSF13B, TMEM33, IFITM3, GYPC, RHOG, LTB, LUC7L, HPDL, ABCA6, JAZF1,
ZNF213, IQCK, TMEM167B, JUND, ZBTB22, GNAS, TBX15, AIMP2, STK38, CDCP1, SH3BP1, PGK1, HLA-DMA, PEX19, MIR22HG, CXCL9, CD74, ABHD15, MMP7, TPRG1L, FBXW5, GNA13, CASP4, SAMD9L, MGAT3,
FCN1, DOLPP1, MASTL, CCDC14, PSMG1, STEAP3, ITGA1, SKA1, RPGR, CR2, STAG2, MINDY3, SLC66A2, NUDT14, CENPA, MYLIP, ATP6V0E2, A4GALT, FUT4, FCER2, EPS15, BHLHE41, INSIG1, FEZ1, BST2,
ZNF84, POGLUT1, NACA4P, LY96, ICOS, NAT9, VEGFA, HPCAL1, BRF1, ANKRD22, FLT3LG, SLCO4C1, CMAS, CYB5A, CYCS, KIAA1671, ERP27, RGS14, SIRAL2, CCDC126, FOXC1, SH3YL1, PCDHA11, ABHD6, JRK,
FTH1, PIM1, PLP2, RASA1, C5AR1, SLC9A7, UCK1, ZNF559, SPP1, ZBTB4, CLEC4A, PEA15, MARCHF7, EIF3L, NCF2, NAB1, NPM1, SLC37A1, PLD1, ZZZ3, STK3, RASSF7, ADCY10, ABCC4, IL32,
NUP54, COQ3, GNE, PIEZO2, CT45A5, ZSCAN9, LYLDT1, ATP8B4, HOXB4, EPHB1, HLA-DPB1, DNAJA4, TNFRSF11B, NME1, JUN, ZFAND6, ASB9, APPL2, YARS1, AIF1, ANXA3, BHLHE40, PTTG3P, ZNF337, CCDC24,
CTSH, ACKR1, WDR37, ARK2C, C1orf115, THEM4, TCFL5, HNRNPUL2, AK3, NEURL3, H2BC5, CAVIN1, GSTP1, PHF19, UPB1, ZNHIT6, HNRNPR, NCAM2, HS3ST1, TLCD1, ZNF197, SHF, SEC14L1, TMEM51, CLIC2,
AMD1, TESC, PATL1, RAB20, RORA, SMAP2, RRAS, CMTM7, SORBS3, POMGNT1, CLUH, MAP7D2, RPS6KA1, STX4, CARD9, TAGLN3, RAB29, TNIP1, ZW10, NT5DC1, LRRC8B, TCERG1, SIGLEC10, EIF4E2, CALML4,
PPM1E, IFI27, CDC42EP4, FBXW11, ADNP, ZMIZ1, GLIS3, EBI3, DCLRE1A, TOR4A, CPS1, MRM2, GGH, RGS1, AGPAT2, SPOCK2, GOLGA3, S1PR1, HIVEP1, MED4, C1GALT1C1, MYL2, TRIM47, ASCC1, EGR1,
MEGF9, EID3, TNF, MPI, PBX3, CCR7, CBY3, NECAP2, TCTN1, CLIC6, TP53INP1, FAM76B, BCDIN3D, ARMH3, PHLDA3, FOSL2, FAM117B, AGTRAP, MPC1, NIBAN2, IER3, THADA, SGK1, LOC100505501, ANKRD29,
MGAT1, FAM234A, GSTO2, CXCL8, TRADD, IL1B, IL15, TPTE2, CCDC61, ANKZF1, CD164, POLA1, TSC22D2, FHOD1, SPACA9, RTRAF, SLC12A2, BTN2A1, PRF1, MOS, GEN1, MYO5A, HERPUD1, AHCYL2, COQ2,
NTRK2, SHFL, CEP44, RERE, PLPP1, ITPR3, TMEM185B, ANKDD1A, TJP2, WARS1, ZNF395, MYDGF, MPC2, DHODH, ZNF644, H3C8, NAE1, DHRS11, RFX5, GABPB1, SLC25A45, RAB8A, SLC25A46, NSMCE3, ATP5PD
